Cortex RNA M48 Module (Darkslateblue) PMID26900923
Mus musculus, Enrichr library HDSigDB Mouse 2021

Study: PMID:26900923
Set type: gene signatures collected for Huntington's disease research
Resource: https://www.hdinhd.org/

Genes (62):
Agpat5 Ankrd10 Atad2b Brd7 Capza1 Cdc7 Cep120 Chuk Cilk1 Crispld1 Cspp1 Ddx19a Dixdc1 Exd2 Fam114a2 Gabpa Gng12 Hbs1l Ipo8 Khdc4 Lman2l Lrrc1 Lrrc57 Luc7l Map4k5
Mapda Mfn1 Msantd2 Mtrf1l Nars2 Nfya Pak2 Palmd Pan3 Prpf38b Ralgps2 Rbl2 Rbm28 Rnf20 Rngtt Rock1 Ryk Saxo6 Sf3b1 Sir2l1 Slf2 Sorbs1 Srek1 Srsf6 Ss18
Taf2 Tial1 Tiam2 Tmpo Tsga10 Tubd1 Txlng Ugdh Utp14a Vps37a Zmpste24 Zw10
